# GSE179880_4_v_5_e2f4_mouse

Organism: Mus musculus (genes given as human orthologs)
Source: Harmonizome dataset RummaGEO Gene Perturbation Signatures
Set type: gene perturbation
Association: gene-gene perturbation associations by differential expression of genes across RNA-seq samples from NCBI GEO
Measurement: gene expression by RNA-seq

p5 mice fibroblasts mrna strain c57bl/6 / skin fibroblast untreated vs e2f4 sh1 mrna strain c57bl/6 / skin fibroblast knockdown shrna (RummaGEO, )

Increased expression (453):
ABCC5 ABI3BP ACAN ADAMTS6 ADAMTS9 ADAMTSL1 ADARB1 ADGRB2 ADGRL2 ADRA1D ADRB1 AGBL5 AGGF1 AHR AKAP8L ALCAM ALDH1A2 ALS2CL AMER2 AMOT ANKEF1 ANKRD13D ANKRD16 ANKRD23 AOC3
AQP4 ARGLU1 ARHGEF17 ARHGEF28 ARK2C ARL4C ARMCX2 ARMCX4 ARMCX6 ARNT2 ARRDC3 ATL1 ATP1B1 AUTS2 B3GALNT1 BAMBI BARX1 BBS2 BICRAL BOC BRIP1 BTBD19 C20orf204 CACNA1C CACNB2
CACNG7 CALCA CAMK1G CAMK2G CAMK4 CAND2 CAPN6 CAVIN2 CCNL2 CD24 CD38 CD55 CD8B CDC42EP3 CDH3 CELF5 CEMIP CFH CHI3L1 CHRD CHST1 CHSY3 CISH CLASRP CLDN2
CNGA3 CNIH2 CNN1 CNN3 CNTFR CNTNAP3 COIL COL10A1 COL24A1 COL2A1 COL9A2 CORO6 CP CPT1C CPZ CRISPLD1 CTHRC1 CTNNA2 CYP1B1 DCHS1 DDX17 DISP1 DLK1 DNER DOCK6
DPYSL3 DVL3 DYNLT2 DYSF DZIP1 EBF4 ECRG4 EED EFNA3 EFS EGR1 EGR3 EIF4B EPHA3 EPHA4 EPHA7 EPS8L2 ERICH5 ESM1 FAM131A FAR2 FAT4 FBLN7 FBN2 FBXL7
FCGBP FGFR2 FHL1 FKBP14 FKBP7 FLNC FOLH1 FREM1 FSD1 FST FZD1 FZD6 FZD7 GABBR1 GAL3ST4 GALNT11 GALNT16 GAREM1 GARNL3 GATA2 GDF5 GDI1 GJB5 GLI2 GLT8D1
GNAI1 GNAL GOLGA7 GPC2 GPRASP3 GRB10 GRIK1 GRIK5 GSTZ1 HAND2 HAS1 HCRTR2 HDGFL3 HEG1 HEMGN HHIP HIP1 HMG20A HMX2 HNRNPDL HNRNPH1 HNRNPH3 HOXA11 HOXB3 HOXC4
HOXC5 HOXD1 HOXD13 HS6ST2 HSPA2 IFITM10 IGDCC4 IGF2 IGF2BP1 IGFBP3 IGFBP4 IGLON5 IKZF2 IL27RA INPP1 IRAG1 IRS1 ISL1 ISLR ISM1 ITGA1 ITGA8 IYD JAM3 JPH2
KALRN KANK1 KANK4 KCNA5 KCNB1 KCNG2 KCNJ8 KCNK2 KCTD8 KLHL14 LCAT LDB3 LDHB LHX9 LIMCH1 LMO7 LMTK3 LPAR6 LRATD1 LRP6 LRRC17 LRRC73 LTBP1 LTBP3 LXN
MAGED1 MAN1A1 MAN2A1 MAP3K5 MAPK13 MAPK8IP3 MARCHF10 MAST4 MATCAP1 MBOAT2 MECOM MEIS1 MELTF MGP MOB3C MPP2 MPPED2 MRTFA MSI1 MSTN MTCL1 MTSS1 MYCL MYH10 MYH11
MYLK MYOM1 MYORG NABP1 NACAD NCK2 NEDD9 NET1 NHS NID1 NLGN3 NMNAT2 NNAT NPAS4 NPNT NPR3 NR4A1 NR4A2 NR4A3 NRBP2 NRK NRP1 NUAK1 NXN NXNL2
OLFML2B OLR1 OVOL3 PALLD PAMR1 PAXBP1 PCDH18 PCDH7 PCDH9 PCDHB15 PCMTD2 PCSK6 PDCD4 PDE10A PDE3B PDE4B PDE6B PDE7B PDE8B PDGFRL PEAR1 PER1 PERP PFN2 PHLDB2
PIK3C2B PITPNC1 PKD2L2 PKIA PLA2G4A PLA2G4F PLA2G7 PLAGL1 PLCD1 PLCL1 PLEKHH2 PLS3 PLXNA3 PMP22 PNOC POLI POU5F2 PPFIA4 PPIP5K1 PPP1R12B PPP1R3C PRICKLE1 PRKAB2 PRKAR1B PRLR
PRPH PTHLH PTN PTPRK PYGO1 RAB2B RAB36 RAB39B RAB3C RADIL RALGPS1 RAMP3 RASGRP1 RBFOX2 RBP1 RECK RFLNB RGS21 RIMS4 RNF138 ROR1 ROR2 RTL1 S100G S1PR1
S1PR3 SAMD5 SATB1 SCAI SCX SEMA3C SESN3 SFRP1 SFRP4 SGCE SGMS1 SHISA4 SHISA6 SHROOM1 SLAMF1 SLC17A6 SLC22A17 SLC2A13 SLC38A1 SLC45A1 SLC5A7 SLC8A1 SLIT2 SMARCA1 SMIM44
SMOC1 SNRK SOD3 SORBS2 SORCS1 SORL1 SORT1 SOX4 SPACA1 SPACA6 SPOCK3 SPON2 SPX STOX2 STRA6 STYK1 STYXL2 SUSD6 SVIP SYCE1 SYDE2 SYNPO2 SYTL2 TBXAS1 TCAF1
TCEA3 THBD TIA1 TIAM2 TLE2 TLR5 TMEFF2 TMEM132E TMEM151B TMEM260 TMEM35A TMEM39A TMEM44 TMSB4X TMTC1 TNFRSF11A TNFSF15 TNMD TRAPPC2 TRIM25 TRIM39 TRIM50 TRIM7 TRIO TRO
TSPAN2 TSPAN5 TVP23B UBE2U UGGT2 UNC13C UNC5C USP42 VCAM1 VCL VEGFD WASF3 WNK4 WSB1 XK ZBTB46 ZC2HC1A ZDBF2 ZFAND1 ZFP90 ZKSCAN2 ZNF146 ZNF23 ZNF287 ZNF326
ZNF462 ZNF558 ZNF618

Study: GSE179880
Link: https://rummageo.com/term-search?q=GSE179880
